Gene set: CPC013 HCC515 6H-s1085-10.0
Species: Homo sapiens
Database: Enrichr library LINCS L1000 Chem Pert
Set type: genes differentially expressed after treatment with a drug or compound
Resource: https://clue.io/

Up-regulated or higher (41):
- ZNF586 (zinc finger protein 586)
- CD44 (CD44 molecule (IN blood group))
- AAK1 (AP2 associated kinase 1)
- CCNA2 (cyclin A2)
- NPY (neuropeptide Y)
- STX1A (syntaxin 1A)
- RNH1 (ribonuclease/angiogenin inhibitor 1)
- CAPRIN1 (cell cycle associated protein 1)
- GOLGA1 (golgin A1)
- PIN1 (peptidylprolyl cis/trans isomerase, NIMA-interacting 1)
- CLOCK (clock circadian regulator)
- CA5BP1 (carbonic anhydrase 5B pseudogene 1)
- BFSP2 (beaded filament structural protein 2)
- STAT3 (signal transducer and activator of transcription 3)
- CCDC59 (coiled-coil domain containing 59)
- GNAQ (G protein subunit alpha q)
- HSPH1 (heat shock protein family H (Hsp110) member 1)
- FOSL2 (FOS like 2, AP-1 transcription factor subunit)
- IGHM (immunoglobulin heavy constant mu)
- TCF12 (transcription factor 12)
- CTSE (cathepsin E)
- ATP6V0A1 (ATPase H+ transporting V0 subunit a1)
- LILRB3 (leukocyte immunoglobulin like receptor B3)
- ATP5MJ (ATP synthase membrane subunit j)
- CCNA1 (cyclin A1)
- HES1 (hes family bHLH transcription factor 1)
- DNAH3 (dynein axonemal heavy chain 3)
- COL4A3 (collagen type IV alpha 3 chain)
- GADD45A (growth arrest and DNA damage inducible alpha)
- PRCP (prolylcarboxypeptidase)
- FZD9 (frizzled class receptor 9)
- NPM1 (nucleophosmin 1)
- ISOC1 (isochorismatase domain containing 1)
- CASQ2 (calsequestrin 2)
- TGOLN2 (trans-golgi network protein 2)
- B9D2 (B9 domain containing 2)
- STUM (stum, mechanosensory transduction mediator homolog)
- COQ8A (coenzyme Q8A)
- DNTTIP2 (deoxynucleotidyltransferase terminal interacting protein 2)
- CCDC144A (coiled-coil domain containing 144A)
- FBXO24 (F-box protein 24)

Down-regulated or lower (92):
AASDHPPT, ACSBG1, ADD3, AKTIP, ALPK3, ALX3, AQP1, ARID1A, ARL3, ATP6V1C1, ATP9A, BICD2, CACNB1, CASP3, CCDC81, CCL5, CDHR5, CHD7, CHRNA6, CISD1, CLCNKB, CNOT4, CRYZ, CYFIP2, DDX3X,
DMAC2L, DNASE2, DR1, EIF1, EIF4A1, ERAP2, ERC2, ESS2, FAT1, FGA, GABRA4, GDI2, H3C8, HHEX, HLA-DMA, IFNGR1, IL4R, ITCH, JMJD6, JPT2, KNOP1, METRN, MNAT1, NPAS2, NQO2,
NUP93, PCM1, PGRMC1, PHKB, PLP1, PLSCR2, PLXDC1, PLXNA1, PPP1R14B, PPP2R3C, PSMC6, RFPL2, RFX5, RNASEH2A, RNMT, RPL18, RRN3, SFN, SGF29, SH3BP5, SIKE1, SLC22A1, SLC29A1, SLC30A10, SLC38A6,
SLC3A2, SMNDC1, SPINK2, SPPL2B, SQLE, SRC, SRGN, SSTR3, TAF6, TNPO2, XBP1, ZNF232, ZNF783, ZNF79, ZNF821, ZNHIT2, ZNHIT6
